Organism: Homo sapiens
Source: Enrichr library LINCS L1000 Chem Pert
Set type: genes differentially expressed after treatment with a drug or compound
Resource: https://clue.io/

Up-regulated or higher (95):
- EIF3M (eukaryotic translation initiation factor 3 subunit M)
- SMC1A (structural maintenance of chromosomes 1A)
- ZWINT (ZW10 interacting kinetochore protein)
- ATXN10 (ataxin 10)
- DTL (denticleless E3 ubiquitin protein ligase adapter)
- PLCE1 (phospholipase C epsilon 1)
- ADCYAP1 (adenylate cyclase activating polypeptide 1)
- USP14 (ubiquitin specific peptidase 14)
- BMP3 (bone morphogenetic protein 3)
- ALDH1L1 (aldehyde dehydrogenase 1 family member L1)
- LMO4 (LIM domain only 4)
- DNAJC6 (DnaJ heat shock protein family (Hsp40) member C6)
- ARID5B (AT-rich interaction domain 5B)
- ALOX5AP (arachidonate 5-lipoxygenase activating protein)
- TFPI (tissue factor pathway inhibitor)
- CDC14A (cell division cycle 14A)
- CBLL1 (Cbl proto-oncogene like 1)
- ADH5 (alcohol dehydrogenase 5 (class III), chi polypeptide)
- PRKCI (protein kinase C iota)
- ATP2B1 (ATPase plasma membrane Ca2+ transporting 1)
- SLC25A13 (solute carrier family 25 member 13)
- APOE (apolipoprotein E)
- CRIM1 (cysteine rich transmembrane BMP regulator 1)
- CCL25 (C-C motif chemokine ligand 25)
- FERRY3 (FERRY endosomal RAB5 effector complex subunit 3)
- CPD (carboxypeptidase D)
- KCNK5 (potassium two pore domain channel subfamily K member 5)
- KDM4C (lysine demethylase 4C)
- PTGDR (prostaglandin D2 receptor)
- SPICE1 (spindle and centriole associated protein 1)
- NOX1 (NADPH oxidase 1)
- MAU2 (MAU2 sister chromatid cohesion factor)
- COL8A2 (collagen type VIII alpha 2 chain)
- TBC1D9 (TBC1 domain family member 9)
- IL22RA1 (interleukin 22 receptor subunit alpha 1)
- GRM5 (glutamate metabotropic receptor 5)
- BIRC3 (baculoviral IAP repeat containing 3)
- C2CD5 (C2 calcium dependent domain containing 5)
- CDHR1 (cadherin related family member 1)
- PACSIN3 (protein kinase C and casein kinase substrate in neurons 3)
- SLC27A3 (solute carrier family 27 member 3)
- ERLIN1 (ER lipid raft associated 1)
- MVB12B (multivesicular body subunit 12B)
- TM9SF1 (transmembrane 9 superfamily member 1)
- VWA7 (von Willebrand factor A domain containing 7)
- CFH (complement factor H)
- BHLHE40 (basic helix-loop-helix family member e40)
- HSD17B11 (hydroxysteroid 17-beta dehydrogenase 11)
- RNF34 (ring finger protein 34)
- EPN2 (epsin 2)
- RGS9 (regulator of G protein signaling 9)
- IL16 (interleukin 16)
- FOXF1 (forkhead box F1)
- CACNG4 (calcium voltage-gated channel auxiliary subunit gamma 4)
- CALU (calumenin)
- ULK2 (unc-51 like autophagy activating kinase 2)
- CSF2RA (colony stimulating factor 2 receptor subunit alpha)
- FOXC2 (forkhead box C2)
- INVS (inversin)
- AKR1C2 (aldo-keto reductase family 1 member C2)
- TRIM13 (tripartite motif containing 13)
- ADD3 (adducin 3)
- DCAF10 (DDB1 and CUL4 associated factor 10)
- ALG12 (ALG12 alpha-1,6-mannosyltransferase)
- HOXB8 (homeobox B8)
- ADA (adenosine deaminase)
- PTK2B (protein tyrosine kinase 2 beta)
- SIGLEC8 (sialic acid binding Ig like lectin 8)
- CYLD (CYLD lysine 63 deubiquitinase)
- NRF1 (nuclear respiratory factor 1)
- CYP2W1 (cytochrome P450 family 2 subfamily W member 1)
- UBQLN2 (ubiquilin 2)
- IL12A (interleukin 12A)
- CAV2 (caveolin 2)
- ASRGL1 (asparaginase and isoaspartyl peptidase 1)
- ATP6V0E1 (ATPase H+ transporting V0 subunit e1)
- CACNG5 (calcium voltage-gated channel auxiliary subunit gamma 5)
- PAX4 (paired box 4)
- CNTN1 (contactin 1)
- TAF1D (TATA-box binding protein associated factor, RNA polymerase I subunit D)
- DDX31 (DEAD-box helicase 31)
- PPARG (peroxisome proliferator activated receptor gamma)
- SGF29 (SAGA complex associated factor 29)
- FBXL12 (F-box and leucine rich repeat protein 12)
- BTF3P11 (basic transcription factor 3 pseudogene 11)
- KIF15 (kinesin family member 15)
- ANP32A (acidic nuclear phosphoprotein 32 family member A)
- CUL9 (cullin 9)
- LILRB3 (leukocyte immunoglobulin like receptor B3)
- PNP (purine nucleoside phosphorylase)
- ZWILCH (zwilch kinetochore protein)
- AKR7A2 (aldo-keto reductase family 7 member A2)
- PRKAG2 (protein kinase AMP-activated non-catalytic subunit gamma 2)
- PPP1CA (protein phosphatase 1 catalytic subunit alpha)
- SNCA (synuclein alpha)

Down-regulated or lower (128):
- FLJ11292
- ARRB2 (arrestin beta 2)
- ZNF451 (zinc finger protein 451)
- GFI1B (growth factor independent 1B transcriptional repressor)
- ANKHD1 (ankyrin repeat and KH domain containing 1)
- DYNLL1 (dynein light chain LC8-type 1)
- PTPRC (protein tyrosine phosphatase receptor type C)
- TEDC2 (tubulin epsilon and delta complex 2)
- FBXW4P1 (F-box and WD repeat domain containing 4 pseudogene 1)
- GUCY1A2 (guanylate cyclase 1 soluble subunit alpha 2)
- H2BC5 (H2B clustered histone 5)
- CALCRL (calcitonin receptor like receptor)
- EID1 (EP300 interacting inhibitor of differentiation 1)
- CNTLN (centlein)
- ASB1 (ankyrin repeat and SOCS box containing 1)
- COL5A1 (collagen type V alpha 1 chain)
- BCAR3 (BCAR3 adaptor protein, NSP family member)
- PHGDH (phosphoglycerate dehydrogenase)
- ADGRE3 (adhesion G protein-coupled receptor E3)
- AMD1 (adenosylmethionine decarboxylase 1)
- EED (embryonic ectoderm development)
- GPR161 (G protein-coupled receptor 161)
- MYL9 (myosin light chain 9)
- NUP210 (nucleoporin 210)
- ANKRD36BP2 (ankyrin repeat domain 36B pseudogene 2)
- FERMT2 (FERM domain containing kindlin 2)
- GNB3 (G protein subunit beta 3)
- DDX19A (DEAD-box helicase 19A)
- CYP2C9 (cytochrome P450 family 2 subfamily C member 9)
- ANKRA2 (ankyrin repeat family A member 2)
- CNOT4 (CCR4-NOT transcription complex subunit 4)
- FYN (FYN proto-oncogene, Src family tyrosine kinase)
- LAGE3 (L antigen family member 3)
- KIFBP (kinesin family binding protein)
- FLAD1 (flavin adenine dinucleotide synthetase 1)
- CD47 (CD47 molecule)
- ATP2B4 (ATPase plasma membrane Ca2+ transporting 4)
- LAMA3 (laminin subunit alpha 3)
- ACTB (actin beta)
- BCL6 (BCL6 transcription repressor)
- ALAD (aminolevulinate dehydratase)
- TOR1A (torsin family 1 member A)
- CPNE3 (copine 3)
- PSME2 (proteasome activator subunit 2)
- DDR1 (discoidin domain receptor tyrosine kinase 1)
- ATP6V1D (ATPase H+ transporting V1 subunit D)
- ADAMTS9 (ADAM metallopeptidase with thrombospondin type 1 motif 9)
- CADM4 (cell adhesion molecule 4)
- TGFBR2 (transforming growth factor beta receptor 2)
- FUT2 (fucosyltransferase 2 (H blood group))
- CYP2D6 (cytochrome P450 family 2 subfamily D member 6 (gene/pseudogene))
- COPB2 (coat protein complex I subunit beta 2)
- CBLB (Cbl proto-oncogene B)
- HNRNPC (heterogeneous nuclear ribonucleoprotein C)
- GUCA2B (guanylate cyclase activator 2B)
- ASB8 (ankyrin repeat and SOCS box containing 8)
- ANXA11 (annexin A11)
- CAPNS1 (calpain small subunit 1)
- ATP8B4 (ATPase phospholipid transporting 8B4 (putative))
- PIP4K2B (phosphatidylinositol-5-phosphate 4-kinase type 2 beta)
- P2RY13 (purinergic receptor P2Y13)
- CMPK1 (cytidine/uridine monophosphate kinase 1)
- DAXX (death domain associated protein)
- GRK3 (G protein-coupled receptor kinase 3)
- CREBL2 (cAMP responsive element binding protein like 2)
- C8A (complement C8 alpha chain)
- SRC (SRC proto-oncogene, non-receptor tyrosine kinase)
- STAT5B (signal transducer and activator of transcription 5B)
- LSR (lipolysis stimulated lipoprotein receptor)
- ANXA2 (annexin A2)
- PLXND1 (plexin D1)
- FXYD3 (FXYD domain containing ion transport regulator 3)
- FAM149A (family with sequence similarity 149 member A)
- RAB31 (RAB31, member RAS oncogene family)
- COL4A6 (collagen type IV alpha 6 chain)
- ADAM5 (ADAM metallopeptidase domain 5 (pseudogene))
- EGFR (epidermal growth factor receptor)
- ATP2B2 (ATPase plasma membrane Ca2+ transporting 2)
- ABHD2 (abhydrolase domain containing 2, acylglycerol lipase)
- OXCT1 (3-oxoacid CoA-transferase 1)
- RAB27A (RAB27A, member RAS oncogene family)
- CDK17 (cyclin dependent kinase 17)
- PPP1R13B (protein phosphatase 1 regulatory subunit 13B)
- ZC2HC1C (zinc finger C2HC-type containing 1C)
- MOG (myelin oligodendrocyte glycoprotein)
- HADHB (hydroxyacyl-CoA dehydrogenase trifunctional multienzyme complex subunit beta)
- CACNG1 (calcium voltage-gated channel auxiliary subunit gamma 1)
- PAFAH1B3 (platelet activating factor acetylhydrolase 1b catalytic subunit 3)
- APP (amyloid beta precursor protein)
- ADCY1 (adenylate cyclase 1)
- DEGS1 (delta 4-desaturase, sphingolipid 1)
- CDH18 (cadherin 18)
- FOLH1 (folate hydrolase 1)
- ALDH6A1 (aldehyde dehydrogenase 6 family member A1)
- ARHGDIB (Rho GDP dissociation inhibitor beta)
- ADAM3A (ADAM metallopeptidase domain 3A (pseudogene))
- ARL1 (ARF like GTPase 1)
- CYP3A43 (cytochrome P450 family 3 subfamily A member 43)
- IL1R1 (interleukin 1 receptor type 1)
- CDKL5 (cyclin dependent kinase like 5)
- CASP10 (caspase 10)
- BABAM2 (BRISC and BRCA1 A complex member 2)
- SACK1E (scaffolding CK1 anchoring protein E)
- ANKRD2 (ankyrin repeat domain 2)
- DDOST (dolichyl-diphosphooligosaccharide--protein glycosyltransferase non-catalytic subunit)
- PTK2 (protein tyrosine kinase 2)
- ASGR2 (asialoglycoprotein receptor 2)
- JMJD6 (jumonji domain containing 6, arginine demethylase and lysine hydroxylase)
- GNAS (GNAS complex locus)
- ANXA3 (annexin A3)
- DUSP3 (dual specificity phosphatase 3)
- FUBP1 (far upstream element binding protein 1)
- CAPRIN1 (cell cycle associated protein 1)
- CMA1 (chymase 1)
- DNAJC1 (DnaJ heat shock protein family (Hsp40) member C1)
- DBN1 (drebrin 1)
- DCAKD (dephospho-CoA kinase domain containing)
- ATP9A (ATPase phospholipid transporting 9A)
- GAP43 (growth associated protein 43)
- AMH (anti-Mullerian hormone)
- CENPA (centromere protein A)
- TIMM17B (translocase of inner mitochondrial membrane 17B)
- ARNT (aryl hydrocarbon receptor nuclear translocator)
- CES3 (carboxylesterase 3)
- CALR (calreticulin)
- BCAT1 (branched chain amino acid transaminase 1)
- CD86 (CD86 molecule)
- GML (glycosylphosphatidylinositol anchored molecule like)

Set: CPC019 MCF7 24H-BRD-K31706415-10.0
